LPS Microglia GSE75246
Mus musculus, Enrichr library RNA-Seq Disease Gene and Drug Signatures from GEO

Study: GSE75246
Set type: genes differentially expressed between conditions of a GEO RNA-seq study
Resource: http://www.ncbi.nlm.nih.gov/geo/

Up-regulated or higher (497):
Naca, Sgip1, Ctsl, Noc2l, Gm42669, Srrt, Lrrc58, Rpl3, Xpo6, Ppia, Ikzf1, Npm1, Fkbp5, Tnpo1, Hnrnpk, Rbm25, Gpi1, Tmed10, Rplp2, Rnf149, Camk2d, Hectd1, Filip1l, Azin1, Srek1,
Coro1c, Pik3r1, Cd274, Chka, Phkg1, Hsp90ab1, Hyou1, Dst, Stab1, Ctsb, Coro7, Ipo5, Itgb2, Prune2, RP24-560O24, Birc3, Rapgef2, Sla, Man2a1, Ppp1r15b, Hspa8, Hdac4, Syncrip, Macir, Marco,
Ubp1, Znfx1, Ms4a6c, Atp1a1, Eno1, Dusp16, Eif3a, Slfn8, Hif1a, Son, Gabpb2, Eef1a1, Nr3c1, Fosl2, Lcp1, Cers2, Rbm39, Tbc1d14, Stat2, Ctsz, Ankrd16, Plek, Rps15a, Slc39a14, Irak1,
Gpr84, Tlr1, Nfkbia, Herc6, Rnf213, Vmp1, Aoah, Nfe2l1, Slc3a2, Cluh, Eprs1, Shtn1, Gapdh, Rbm26, Nomo1, Slc38a12, Zyx, Tmem87b, P4hb, Stat3, Zfp871, Snx10, Cfl1, Ucp2, Fth1,
Sf3b3, Pik3r6, Ep400, Helz2, Fcgr1, Rplp1, Tmem154, Cybb, Rassf4, Ggnbp2, Diaph2, Gm10563, Arpc1b, Slfn2, Ferry3, Tlr2, Csde1, Serinc3, Hck, Rnpep, Alpk1, Fcgr4, Pid1, Pabpc1, Samhd1,
mt-Cytb, Eif4g1, Pkm, Lyn, Heatr1, Rpl41, Evi2b, Dync2h1, Tbc1d1, Pfn1, Copa, Ehd1, Dnajc13, Rpl4, Elf2, Cpd, Serbp1, Ifi204, GM9864, Rpsa, Dock10, Tgfbi, Psap, Rassf2, Rab8b,
Csf2rb2, Spata13, AI607873, Gm21092, Dab2, Wasf2, Gm42927, Dhx9, Stat1, Actr2, Gvin1, Pgs1, Sod2, Slc7a1, Wdr1, Ell2, Csf2rb, Nop56, Glrx, Atrn, Akap13, Arhgef7, Eif5, Mctp1, Nfkbiz,
Dtx2, Dhx15, Kpnb1, Sp100, Arhgap30, Cntrl, B4galt1, Eif5a, Fpr1, Ptbp3, Eif4a2, Tardbp, Eea1, Per1, Itgam, Itga5, Sec61a1, Map3k8, Capza2, Pa2g4, Slc38a6, Ncln, Acer3, Zc3h12c, Ctss,
Tmbim6, Fmnl2, Notch4, Atp2b4, Gna13, Ikbke, Lrrc8a, Ripor2, Ctsc, Pilra, Tm9sf4, Adamtsl4, Apobec3, Lmln, Eif4g2, Arap1, Gusb, Ncf1, Sbno2, Slc7a5, Anp32b, Acod1, Rpn2, Tuba1b, Ccdc86,
Msn, Gm21244, Rbms1, Gm18959, C5ar1, Actr3, Med15, Mat2a, Chd9, Rps24, Sympk, Serp1, Gm4631, Pik3ap1, Ptpn1, Xdh, Birc6, Rack1, Bclaf1, Tnfaip3, Hdgfl3, Diaph1, Ftl1, Sdc4, Sh3bp2,
Cdk11b, Tmem170b, Msr1, Slc43a2, Zbp1, Nvl, Vps13b, Plod1, Pfkfb3, Ppp2r5a, Notch1, Cep85, Mt2, Pprc1, Naip2, mt-Co3, BC005537, Larp4b, Hnrnpu, Rhbdf2, Pak2, Myh9, Mllt6, Vav1, Adgre1,
Hvcn1, C3ar1, Cd14, Ddx39b, Prmt3, Tmem268, Kri1, Htt, Rplp0, Lgals3bp, Fgr, Slc11a2, Fcgr2b, Susd6, Synj1, Klf13, Abca1, Actg1, Mid1, Arpc2, Larp1, Saa3, Clec4a1, Raver2, Mapkapk2,
Caprin1, mt-Nd2, H2-K1, Il15ra, Socs3, Mdn1, Hnrnpa3, Wdfy1, Slc7a11, Cd300lf, Cacna1d, Zeb2, Wdfy3, Grn, Gvin2, Gns, M6pr, Il6ra, Hcls1, Actb, C1qb, Ms4a6d, Dusp1, Zfp811, AI314180,
N4bp1, Gvin4, Fnbp4, Rpl10a, Ubr3, Scd2, Ergic1, Sh3pxd2b, Tnks, Siglece, Slc31a2, Tln1, Nin, Rbpj, Gbp7, mt-Atp6, Tpm3, Pde4b, Pacsin2, Kdm7a, Tmem132a, Cd33, Kdm2a, Aff1, Nucleolin,
Edn1, Immt, Ddi2, Lpp, H2-D1, Tlr7, Cpeb2, Atp2a2, Jmjd1c, Mkln1, Runx1, Fmn1, Ube2d3, Brpf1, Hspa5, Dstn, Ywhae, Ccnl1, Zdhhc21, Ppp4r1, Mmp14, Gm21769, Abhd2, Ssr3, Erdr1x,
Mybbp1a, Ms4a6b, Nopchap1, Siglec1, Fcer1g, Wnk1, Rps4x, Atp8a1, Dennd4a, Eif4a1, Tap1, Atf4, Tmem72, Arhgdia, Il1rn, Cd47, Dgkz, Nlrc5, Tmem131, Emc1, Fyb1, Hsp90aa1, Gcnt2, Mtrnr2l7, Lrch4,
C1qa, Mcmbp, Utp20, mt-Nd3, Slc15a3, Rps2, Creb5, Ddx5, Ccl5, Fubp1, Milr1, Nlrp3, Rsl1d1, Polr1a, Comt, Lcp2, Hsp90b1, Dmxl2, Parp14, Ccnl2, Ice1, Zfand5, Eif4b, Oasl2, mt-Co2,
Gm6483, Hif3a, Acaca, Riok3, Cflar, Mocs1, Itpr3, Lacc1, Slc13a3, Irf9, Ifih1, Rab14, Fgd4, Grk3, Zbtb16, Il18rap, Gas7, Nfkb1, Ptprj, Tet2, Pik3r5, Canx, Map3k6, Cbl, Sgk1,
Ywhag, Pou2f2, Rnf169, Irak3, Zc3h7a, Lilrb4a, Plagl2, Shisa5, Postn, Camk1d, Tm6sf1, Frrs1, Fam120a, Ccl3, Rrbp1, Snx1, Prpf38b, Thrap3, Lyst, Lnpep, Igsf6, Trip12, Trim30d, Il4ra, Tlr13,
Lcn2, Gm45038, Noct, Tent4b, Pirb, Vps13c, Ap2a2, Slc38a2, B2m, Rps20, Cp, Flna, Supt6, Atf6, Mtdh, Lamp1, Atp6v0c, Itpkb, Gm29216, Tns1, Gvin-ps2, Ranbp2

Down-regulated or lower (498):
9930111J21Rik1 9930111J21Rik2 Abca9 Abcc3 Abi3 Abl1 AC149090 Acap2 Accs Acin1 Acox3 Adamts16 Adgrg1 Aftph Aif1 Akap8l Akap9 Akna Amz1 Ank2 Ankhd1 Ankrd11 Ankrd12 Anks1 Ap3d1
Apbb1ip Appl2 Arap3 Arhgap12 Arhgap17 Arhgap22 Arhgap25 Arhgap27 Arhgap39 Arhgap4 Arhgap45 Arhgap5 Arhgef1 Arhgef40 Arid1a Arid3b Arid4a Arl4c Arrb1 Arrb2 Arsb Asap1 Ash1l Asph Atf7ip
Atp6v0a1 Atp6v0a2 Atp8a2 Atxn2 Atxn2l Bank1 Baz2b BC037034 Bcl9 Bcl9l Bhlhe41 Bin1 Bin2 Blnk Bmp2k Bod1l Bptf Brwd1 Cables1 Camk2a Capn3 Card6 Casp8 Cbfa2t3 Ccdc93
Ccr5 Cd180 Cdh23 Cdr1 Cep170 Cep350 Cep68 Cfap74 Cfh Chd7 Chn2 Clasp2 Clcf1 Clip1 Clk1 Cmklr1 Cmtm7 Cmya5 Col27a1 Col6a3 Crat Crebrf Crybb1 Csf1r Csf3r
Csmd3 Csnk1e Cst3 Ctsa Ctsd Cttnbp2nl Cux1 Cx3cr1 Cyth4 Dagla Daglb Dapp1 Dennd1c Dgkd Dido1 Dip2b Dnajc7 Dnm2 Dnmt3a Dock2 Dock4 Dock8 Dock9 Dtx4 Dusp6
Dusp7 Dyrk4 Ecscr Eef2k Elmo1 Emsy Entpd1 Ep300 Epb41l2 Eps15l1 Eps8l1 Evl Exoc6b Fam193a Fam193b Fam229b Fat3 Fbrsl1 Fcho2 Fchsd2 Fcrl2 Fgd2 Fmnl1 Fmnl3 Fnbp1
Foxj2 Frmd4a Frmd4b Fry Fscn1 Gab1 Gabbr1 Gal3st4 Gdi1 Gfm2 Git2 Glul Gm10409 GM10717 GM10718 GM10719 GM10721 GM10722 GM10800 GM10801 GM11168 Hectd4 Gm17132 GM21738 Gm28035
Gm3020 Gm3264 Gm37102 Gm9964 Gmip Gngt2 Golgb1 Golm1 Gramd1a Gtf2h2 Gtf3c2 Gxylt2 Hba-a2 Hbb-bs Hdac5 Helz Herc2 Hexb Hook3 Hpgds Hps4 Huwe1 I830077J02Rik Ica1l Iffo1
Ifitm10 Ighm Il10ra Il21r Ino80d Inpp4b Inpp5d Ints6l Irf5 Irf8 Itch Itga6 Itgb5 Itpr2 Itsn2 Ivns1abp Kansl1 Kansl1l Kat6a Kcnd1 Kdm3b Kif21b Kif5a Klf3 Kmt2a
Kmt2c Kmt2d Kmt2e Ktn1 Lair1 Laptm5 Ldb1 Lgmn Lifr Lpar6 Lpin1 Lpin2 Lrch1 Lrp1 Lrrc3 Luc7l3 Macf1 Madd Mafb Maml2 Maml3 Man1c1 Man2a2 Map3k3 Map4
Map4k2 Marf1 Mbp Med12l Mef2a Mef2c Mertk Mgat4a Mical3 Mknk1 Mlxipl Mmachc Mpeg1 Mprip mt-Co1 mt-Nd4 mt-Nd4l mt-Nd5 mt-Nd6 Mtcl2 Mtus1 Mvb12b Mycbp2 Mylip Myo18a
Myo18b Myo1f Nav1 Nav2 Nav3 Nbea Nbeal2 Nckap5l Ncoa3 Ncor2 Nfat5 Nfatc1 Nfkbie Nfya Nipbl Nlrp1b Nlrp1c-ps Nol4l Nrip1 Nuak1 Numa1 Numb Olfml3 Ophn1 P2rx7
P2ry12 P2ry13 P3h2 Pag1 Pald1 Papola Parp8 Pde3b Pdgfb Phc2 Phf14 Phf21a Phyhd1 Pign Pknox1 Plcb2 Plcg1 Plcg2 Plcl2 Pld1 Pld4 Plekho1 Plod3 Plxdc1 Plxdc2
Plxna4 Plxnb2 Pmepa1 Pnisr Pnpla7 Ppard Ppfia4 Ppp1r12a Ppp1r9a Prex1 Prkca Prkcd Prr14 Prrc2a Prrc2b Ptgs1 Ptpra Ptprc Ptpre Ptprs Pwwp2a Pyroxd2 Qki R3hdm2 Rab3il1
Rai1 Ranbp10 Rapgef5 Rapgef6 Rasa3 Rasal3 Rasgrp3 Rbm33 Rbm5 Rcbtb2 Rcsd1 Rere Rgl1 Rgl2 Rgs10 Rgs2 Rhob Rin3 Rnf38 Rnf44 Rock2 Rogdi RP23-145I16 Rps6ka1 Rreb1
Rtn4rl1 Sall1 Sall3 Sbf2 Scamp5 Scaper Scoc Sdccag8 Sdk1 Sec14l1 Selenop Selplg Sema4d Sema4g Senp2 Setd2 Setd5 Sf3b1 Sfi1 Sfswap Sft2d2 Sh3kbp1 Siglech Sipa1 Sipa1l1
Sipa1l2 Sirpa Slc12a6 Slc16a6 Slc1a2 Slc25a37 Slc25a45 Slc29a3 Slc2a5 Slc7a8 Slc9a9 Slco2b1 Slf2 Smad3 Smap2 Smarca2 Smarcc2 Smg1 Sncaip Snrnp70 Snx29 Sparc Specc1 Srgap2 Srrm1
Srrm2 Srsf11 Ssh2 St3gal6 Stard3 Stard9 Sting1 Ston2 Tanc2 Tbc1d16 Tbc1d5 Tbxas1 Tcf4 Tchp Tent5c Tgfbr1 Tgfbr2 Tgfbrap1 Tifab Timp2 Tjp1 Tle3 Tln2 Tmc7 Tmem119
Tnrc18 Tnrc6b Tns3 Tpcn1 Traf3ip3 Trem2 Trim8 Trio Ttc28 Ttc3 Tulp1 Tulp4 Tut4 Ubc Ubn1 Ubn2 Ulk1 Unc93b1 Upk1b Usp24 Usp35 Usp8 Vav2 Vsir Wdr44
Wdr81 Whrn Wsb1 Ywhah Zbed6 Zbtb20 Zbtb4 Zc3h11a Zeb1 Zfhx3 Zfp229 Zfp280d Zfp385a Zfp532 Zfp652 Zfp658 Zfp710 Zmiz1 Zmym4 Zmym5 Zmynd8 Zfp467 Zswim8
